Organism: Homo sapiens
Source: CM4AI KOLF21J CRISPRi Gene Perturbation Atlas, Harmonizome

Up-regulated genes (294):
SAG, SYT3, PHOSPHO1, ABCB11, NINL, ITK, CD27, GP1BB, ZKSCAN2, MEIG1, ACP5, S100B, GNG13, CHTOP, VCX, FREY1, TP53TG5, MRPS5, SLC5A11, BPIFC, ANKRD65, DDX60L, SLC22A16, BTNL2, ACOD1,
LRRC20, CSNK2A2IP, VIT, SLC25A34, PRELP, SLITRK1, TSC22D2, XPOT, LRRC25, PVRIG, SLC12A3, RTN4R, MAPKAPK5, NMUR1, C5orf46, KCNK4, CLDN34, TPRX1, RTP5, HMGCL, LYNX1, CRB3, SLC4A1, MROH1, TNIP3,
FBP2, SLC5A1, TULP3, KLHL26, CKM, TMC3, C10orf105, HORMAD1, USP34, OOSP3, PRRX1, SLC36A3, AGO3, TRIM5, LGALS2, NR4A3, SDS, SIX3, RNF38, FGF23, ASB9, CHIT1, ITGB3, PF4V1, SERPINB8,
CRYGA, SMC3, CLIC5, ZNF648, CC2D2B, GLT1D1, KCNT1, ZBTB16, ZMYND15, EXOC4, SLC17A3, NPM2, NOS2, LCN15, ELAVL4, PNMA6F, DAPK1, SLC51B, ZKSCAN7, CCDC195, KCNA7, CXCR4, FMC1, LGSN, OXER1,
SLC71A1, LY6K, DERA, PCDHGB3, AHCYL1, DUOXA1, R3HCC1, POU2AF1, PSKH2, IL2RA, P2RY14, ITGAM, RGS21, H2BW2, PLEK, EVPLL, CFAP97D2, BTNL3, LENEP, LMOD2, RAD1, C1QTNF9B, B3GAT2, CDH5, KRT16,
DAPP1, KDM6A, AICDA, STX12, MPV17, SPATA4, CCR6, SYCP2, RIN1, FGD5, STIMATE, ARFRP1, ST6GALNAC2, SPATA9, C1QTNF8, DOCK2, NPIPB9, GPR25, IGIP, FOXE3, POSTN, RIPPLY2, EPHA10, DCT, CST11,
SIX1, NFIX, CLCF1, TUBA3E, SAMD11, PKHD1L1, SLC5A9, RETREG1, RAB42, CYP26B1, RAB7B, GSC2, MARCHF3, ATP6V1B2, BDKRB2, FAM240A, IRF8, RGPD3, GARIN1B, LDB2, TMEM121, CFAP206, MS4A5, APOL3, ZNF703,
OPTC, AJM1, ERMN, OR2A42, PTRH2, SLC1A3, H4C15, ROBO2, MGAT4A, RPS6KB1, ME3, LRRC47, TARM1, NKTR, OVOL2, ATR, POPDC2, COX7A1, CELF6, CSDC2, COX6A2, CARF, TEX35, DUSP13B, SKA1,
COL22A1, KCNMB1, DUSP14, PCGF6, TPSD1, ARSF, HEBP1, MCF2L2, CYP2W1, NFAT5, EFR3B, NFAM1, OLAH, NXPE1, ULK3, AMER2, TFDP2, TAS2R5, DKK1, CCDC38, ANGPTL5, TP53INP2, PAX6, ACAP2, ODAD1,
SPNS3, ACP7, SCN2B, TNFSF4, KCNMA1, ISL1, PHACTR1, ZNF462, POTEI, CXCR2, KIAA1755, PLOD3, ADAM8, SPAST, ITCH, TRIM4, PRH2, HIRA, WFDC8, A1CF, MTF1, MMP20, CIMAP1B, TMIGD1, ZPLD1,
DLX3, DEPP1, H3C13, KDM4B, DMC1, GPR37L1, ADGRE3, GPAT2, CHRFAM7A, PIWIL1, AKR1C2, CSHL1, SLC9A2, DNMT3A, LITAFD, PPBP, UBE3C, BACH1, TMPRSS4, HTR4, P2RY13, IL5, SLC22A23, GUCY2F, SERPINB5,
FRMPD1, SLC6A12, SYT14, COL15A1, SENP3, FGF14, ZNF746, COL17A1, H3-5, GPR52, OR56B1, CD22, FBXW4, CGGBP1, SAA1, BLVRB, OR2Z1, TMEM119, FCHO2

Silenced gene: SFSWAP
